Gene set: GSE105406_0_v_3_ptcd1_mouse
Species: Mus musculus (genes given as human orthologs)
Database: Harmonizome dataset RummaGEO Gene Perturbation Signatures
Description: hngjvafxx heart wild type cmc treated vs hngjvafxx heart ptcd1 knockout cmc (RummaGEO, )
Study: GSE105406
Link: https://rummageo.com/term-search?q=GSE105406
Set type: gene perturbation
Association: gene-gene perturbation associations by differential expression of genes across RNA-seq samples from NCBI GEO
Measurement: gene expression by RNA-seq

Decreased expression (904):
ATP5F1A, CLSTN1, SORL1, PROX1, FH, DECR1, ALDH5A1, SAP30L, TCEA3, TMEM106B, CLASP2, SKIDA1, IVD, KLHDC8A, DUSP7, SELENOO, IRAG1, YAE1, HOPX, JARID2, NDUFB7, LRP4, LYNX1, PXMP4, ART1,
SLC25A4, CENPW, SHLD1, CCNI, CRAT, ASB15, TMEM163, MGST3, COX7A1, KHSRP, CS, OAT, ALPK2, TP53INP2, CMSS1, NDUFB11, RARRES2, PRR33, COLGALT2, ABTB2, ABLIM1, KCNJ12, LMO7, MRLN, GUCY1A1,
ADHFE1, LRAT, ARHGEF17, H1-0, DAPK1, KCNJ2, COQ9, PXMP2, TAB1, KLHL24, RD3, MIGA2, PRLR, LSMEM1, MYL2, PAIP2, NFS1, TMOD4, SCARA3, ZNF532, CDH2, CCDC88C, LRRC39, PODNL1, INPP5E,
FBLN1, MTUS2, CAV1, HBP1, EML1, MCCC1, GPR180, FYCO1, DNAJC28, OSBPL6, DGCR2, COQ2, TUFM, NUMA1, GPR22, ATP5MC3, PLEKHA6, ZNF652, FEM1A, PTPRZ1, PHYHIP, ENTPD5, NAV2, FAM78A, SDHC,
AMER1, SDHB, SUOX, SP4, SGCG, AKT2, GJA1, NDNF, FNDC5, LRBA, ANK2, CDC42EP2, GCAT, EGF, PANX2, SEC31B, PLN, HHATL, GPR155, TCAIM, APEX2, RP2, DHRS7C, TMTC1, PLBD1,
CUX2, PFKM, NRP1, SCN4B, MAP2K6, KCNB1, ADAMTSL4, NDUFS3, FUCA2, PODXL2, ARMC2, DSC2, CHSY1, EFNB3, PPP2R3A, PDP1, KY, PTGR2, DYRK1B, PHYH, METTL24, TMEM64, TNFAIP2, SLC35E1, PLEKHH1,
ATP8A1, GAS1, SLC26A6, UBFD1, GPAM, GHRL, HRC, LAMB3, GAL3ST4, MYH7B, MACF1, BCOR, FHL2, ATP5ME, PLIN1, SOBP, COX6C, DELE1, MAP3K20, CELSR2, GSTT1, DRC8, UNG, NR3C2, FBXO3,
MUC16, BCKDHA, ABAT, PIK3R1, LPIN1, MCCC2, PITPNC1, RIN2, NDUFV1, TPPP, PDLIM4, CACNA1G, CCDC69, CACNB2, ARHGAP20, CAV2, OSGEPL1, EME2, AKR1B1, ADAMTS7, ATF7IP, ITGB1BP2, POPDC1, HJV, SRPK3,
MYOT, FAM110B, DCUN1D2, SLN, MSRB2, ZMYM2, PRM2, KCNJ3, PYGB, CACNA1C, IZUMO4, ISOC1, EPHA4, LDHD, UCP3, LDHB, PSME4, JAM2, TLE5, UQCRFS1, ASXL2, EPB41L3, NFIA, IGSF1, RBFOX1,
PTS, ADRA1D, SLC4A3, GNPAT, SLC46A3, OCIAD2, C20orf96, ALDH2, DHRS7, ARHGAP28, PLXNB1, LGR6, NDUFB1, SLC27A1, NDUFB8, SON, FIGN, JUP, GPD1L, KLHL3, KCND2, RXRA, ATCAY, PHTF2, UCN,
KTN1, AKTIP, LAMA2, RFX5, PTCD1, PCDH7, SYNPO2, TMEM179, TRPC3, FGF14, STARD13, HDAC6, CC2D2A, SRL, ADRA1B, PPP1R9A, ASB18, LBH, PCNT, LYPD2, MYO5C, HADH, H3-4, TSC22D4, ABCC9,
HNRNPL, SPHKAP, RNF144A, PRRX1, CIRBP, KCNIP2, RNF150, FSD2, CCDC9B, MME, NCKAP5, RNF128, TIA1, CACNA2D1, REEP5, LONRF2, ATP5F1C, H2AZ2, GALNT11, CTNNAL1, TMEM82, KHK, SLC16A9, MMP2, AGL,
SLC25A42, TNNI3, ETFA, PDP2, ZNF710, ACADM, RHOT2, PPP1R3A, ART4, NCAPD3, SLC29A1, CECR2, ZNF324, MED12L, CISH, ATP5PF, KLHL30, OBSL1, IL15, CORIN, USP13, VSTM4, SLC25A19, SLC49A4, TFPI,
KRT222, MIPEP, MECOM, ITGA7, SVIP, AS3MT, TMEM52, RPS6KA5, TRIB2, ETFDH, MAPK10, MYO5B, KIAA1217, ILRUN, KAZALD1, SLC66A2, SBK2, TBC1D4, FGF16, SPTB, GAL3ST3, SCRN1, SVIL, CHD6, KLHL23,
DBP, ANXA6, MYH11, P2RY14, RMC1, DNMT3A, OXLD1, TNFRSF17, AK3, ADCY1, SRSF3, GATA6, EML5, BCL2L12, TNRC6B, GPC1, LGALS4, ECI1, LRIG1, LSMEM2, ARMH4, SBK3, NIPSNAP2, SPRYD7, ANTXR2,
PIK3IP1, GPT, PHLDB1, HDAC11, PTPRS, CPEB3, TMEM70, PPM1K, TRMT5, MTR, MLF1, ASPH, PRDX5, NPEPL1, B3GALT2, SLIT2, ANGPT1, SLC20A2, GPCPD1, EHHADH, PAQR7, LRRC14B, MAOB, NT5C3A, AFF3,
USHBP1, TBC1D10C, FRYL, MTERF2, SBK1, HELT, ASB10, LINGO3, ACOX1, CCDC146, ARHGAP29, ZNF606, STARD7, ME3, PALLD, GMPR, ITPKB, SCP2, FBXL20, RPA2, YIPF7, PPP1R3D, BACE1, GRAMD4, EDNRA,
NDUFB5, SSPN, ZNF521, KCNH2, HDAC9, MDH1, PEX19, SLC25A13, CNST, SERINC5, HADHB, RAB21, BLTP2, FGD4, HMGCS2, PRPF19, TRPM4, D2HGDH, RASSF3, ALAS2, MOV10L1, CLU, KCNN2, RRAD, KCNG2,
EPHX2, MYZAP, CTNNA3, PPP1R3B, NEBL, PPARA, GRAMD1B, ANAPC2, ZKSCAN8, FITM2, ACACB, RGS22, MTG1, TANGO2, ECM2, RASSF9, CSDE1, MLYCD, PER3, CKM, DENND2B, PRRG1, ADAMTS5, RFTN2, CA14,
FBXO31, CPT2, CDH13, UROD, RBM20, PDE4A, TSHZ1, TNS1, PERM1, APBB1, SENP7, ADCY9, MSI2, FMO1, TRAPPC2, HDLBP, SNN, HTRA3, PODN, MAP3K5, EIF4E, NDUFA9, CERS4, TGFBR3, CCNG1,
ASCL4, SLC25A34, IDH2, NNT, LIFR, CRIP2, THRA, FBXO32, STOM, WNK4, PRR35, SYNJ2, OSBPL1A, CPT1B, SEMA3A, PKIG, AK1, WNK2, TCAP, ACTR3B, ACSL1, ITGB6, PPP1R14C, MITF, DAG1,
LGR4, SCGB1C1, MLIP, KCNV2, CD36, P2RY1, PAQR9, PLA2G4E, ATP5F1E, FITM1, APLNR, XRN1, ANKMY1, PCP4L1, SLC40A1, NDUFA10, ETFB, VLDLR, PLSCR5, FREM2, ADAM22, ZBTB44, SLCO3A1, TRABD2B, CCDC141,
SOD2, GPSM1, IRS1, C4orf33, HSDL2, STRIT1, PKHD1L1, BIK, DAAM1, FAM131A, GJA5, KLHL38, CACNA1H, ASB14, TEF, RCSD1, MYL3, PLEKHH3, PKIA, YPEL2, GEMIN2, AGTPBP1, IMMT, NXPE2, UBE2B,
OXR1, MPDZ, NEDD4, LRRC15, HADHA, CREB1, IRX3, MYORG, PHKA2, NSMAF, ACAT1, AQP4, TMEM150C, LAMA5, SLC2A4, PCDH18, TM4SF1, IGFBP5, RYR2, YBX2, S1PR5, TMEM94, CYRIA, RAPH1, FAM219B,
GPRIN3, FBXO21, ABCB8, CREBRF, FOXN3, FECH, TMEM50B, HCN1, EPHA7, PDE3A, RNF207, CDKN1C, MECP2, AKAP7, PHKG1, DLAT, C14orf180, HIPK3, KLHL31, RBL2, SLC60A1, ADCY6, CILP2, NEB, TMX4,
CNTRL, SMTN, DNAJC19, UQCRC1, SDHA, TECR, KLHL33, CARS2, FBXW7, ZKSCAN7, CHRM2, WFDC1, IL15RA, GTF3C1, JADE1, TOM1L2, HOMER2, FRY, MYBPC3, TRIP10, PIP4K2B, PBX1, SH3GLB2, EPM2A, IFFO1,
UQCR11, C19orf12, PFKFB1, FUZ, P4HTM, NUDT4, TTN, MYLK3, ACSS1, PSD3, HMCN2, SLF1, UBE2T, DAP3, EPM2AIP1, PRKACA, FHIP1A, NDRG2, MAGIX, ZFAND1, MMP15, LPL, SELENOP, ALDH6A1, CASTOR2,
SEC23A, CLDN7, NDUFA13, IQSEC1, STK39, PPIP5K2, ERC1, FAM193B, HMCN1, SNRPA, SLC16A8, FBXO2, MED16, PPP2R5C, ABCB10, LTBP1, ASB5, PDPR, FCGRT, ENO3, RIC8B, RAF1, ITFG1, COQ8A, FBXL22,
FGF1, MYL7, HDHD5, NDUFV3, PLIN3, MYOCD, AOX1, PINK1, LIX1, PCMTD2, RGS2, C10orf71, DRC10, ADGRL1, CMTM8, PDE4B, EZR, PYGM, PRKAG1, PKD2L2, PPM1N, CRIP3, HINT2, MYBPC2, CXXC5,
ASB2, MLLT6, GRB14, TTC38, NLRX1, ACAD8, TXNIP, LAMA4, MYLK4, ACVR1B, GATD3, FKBP4, PLXDC1, TCTA, DPT, KMT5C, ART3, ZFYVE21, SH3RF2, DLX1, SCN4A, RANBP6, GSN, SLC44A2, FDFT1,
CLASP1, MMUT, MTUS1, PCDH12, ANGPTL2, NR1D1, KCNJ5, SOX4, RSBN1L, PCDHGA4, MRPL18, ALDH9A1, TNNI3K, GJD3, TNFAIP8, HJURP, SMCO1, DGLUCY, PCMTD1, ISYNA1, PTP4A3, NEO1, AUH, RHBDL3, CAMK2A,
RPL3L, CENPF, TRIM11, ATPSCKMT, CAMK2G, KCNA4, MYH6, RTN2, ATP5PO, ATP2A2, BDKRB1, THBS2, GPATCH8, ZNF629, ADRA2A, ZNF827, KIF13B, SORCS2, ACAA2, IRX4, IFNGR2, TMEM143, SACS, CDH23, MACROD1,
GOLGA7B, CDC42EP3, ACADS, EGLN1, RCOR3, NDUFAB1, SLC41A1, KLHDC1, FHOD3, SNED1, MTFP1, LRTM1, MGAT5, GCDH, GSTK1, LNPEP, NCALD, ENPP2, AXIN2, SIK2, HNMT, STRIP2, SIX5, EHBP1, LRP6,
PPP1R10, ECH1, KAT2B, ABHD18, WHRN, FCHSD2, NDUFS1, ODAD2, IFTAP, PDIA2, SYT3, C12orf57, SLC36A2, PPA2, MPST, HDAC3, GPR158, ZNF106, SCCPDH, RABGAP1L, DBI, KCNJ11, TCP11L2, ZBTB20, DPP10,
ALDH4A1, TMEM65, ADRB1, NFATC4, METTL18, PDZD2, LRFN4, SMTNL2, ECHDC3, TMX1, TRIM7, MYO18A, DGAT2, PREPL, VSIR, INTU, TBC1D16, OGDHL, SORD, CASQ2, NOS1AP, GJA3, TSC22D1, MAP1LC3A, EEPD1,
SGCA, TMEM239, TFDP2, ACADVL, COL6A6, CMYA5, ACSL6, CASQ1, STEAP3, C1QTNF7, FMO5, CCDC85C, SMOC2, MYOM2, LCLAT1, CD81, ACAD11, DLC1, SYT7, ADK, UQCRQ, AKAP5, NTN1, NDUFS2, CRHR2,
TECRL, RBFOX2, MIMS1, PPP1R1B
